Organism: Homo sapiens
Source: Harmonizome dataset LINCS L1000 CMAP Chemical Perturbation Consensus Signatures
Set type: small molecule perturbation
Association: gene-small molecule associations by differential expression of gene following small molecule perturbation
Measurement: gene expression by L1000 assay

Increased expression (194):
RYBP, CD2BP2, SPSB3, CBX7, LHPP, IST1, IER2, RFWD3, KCTD2, SRSF5, SCGB2A2, BSDC1, MT1H, JUND, TMEM97, TRHDE, MT1F, MRM3, GTPBP1, MT1G, ARHGAP25, CNPPD1, PIMREG, POLR2A, TERF2IP,
ATP2A3, CPNE6, TXLNA, PPP6R3, DGCR8, CCNF, SEZ6L, ASB8, FBXO7, TK1, TOMM70, HEPH, ABHD10, TTC1, AAR2, ENO2, BRS3, NPC1L1, CNOT9, ADGRG3, S1PR4, MCM5, YTHDF1, ADCYAP1, PRG3,
SYNGR1, KHK, C1orf216, PRG2, CDADC1, EHD1, RCAN2, ITGA8, VAMP1, H2BC21, PRR5, GABRA2, HRH4, SRSF6, KIF20B, CPNE1, LUC7L3, UBE2C, NFE2, CYP4F2, ARFGAP3, C1orf21, AP3M2, PTK7, DPM3,
RBM22, RAE1, SYF2, P4HA1, RTCB, MICU1, DEFB126, TMEM39B, EGLN2, OLFML1, TRIM52, TAF5, H2AZ1, PKMYT1, WDR70, MINK1, WRAP53, TTI2, CERK, NCDN, PLA2G1B, XKR8, RHOB, TUBB4A, CHRD,
DOHH, SLC25A44, SLC4A1AP, VNN1, RFPL1S, UBQLN2, DALRD3, NPPB, CDC25C, TNFSF13B, YY1AP1, UBE2O, RAB3GAP1, TRMT5, RNPS1, SCGN, SLC8A2, ZNF263, H1-10, PGLYRP1, BUB3, RAP1GAP2, NEK2, E2F1, RRM2,
PACSIN2, RETREG3, DCAF8, HCRTR2, DNAJC9, DACT1, FRMPD4, MUL1, GRIK1, LAPTM4A, STX8, TBX3, PIGV, VAMP2, ADAM7, SF3A3, CA4, H1-0, TENT4A, LDB1, CRISP1, ZNF580, INA, LAMC3, POLD3,
KDM6B, CDH4, EIF3L, F10, MID1IP1, BRD8, UNG, PIP5K1C, PDZRN4, TLL1, XK, ISL1, PIAS4, H1-5, RECQL4, CXCR2, CENPT, SSTR3, EPHX1, PEF1, USP48, DNAJB14, SCAMP5, PMCHL1, SUPT4H1,
CACNA2D3, LZTR1, NAA60, MRNIP, KIF22, CHMP1A, KIF3B, TRAIP, WDCP, PEX14, ADM, KIF4A, SLC26A3, TMEM35A, PHF1, NUP214, MAPK7, SPECC1L, RAB1B

Decreased expression (241):
E2F5, CTTN, GTF2I, HDGFL3, OSBPL3, VPS26C, PSMG1, ECHDC1, MALT1, CAPRIN1, MAP3K2, PTBP3, RAB3D, PRMT3, RTCA, SNAPC3, PEX7, TMOD3, ENOSF1, DNAJC10, SF3B4, ELAVL1, UCHL3, HACD3, RPRD1A,
PRNP, STT3A, CRYAB, AGPAT3, UBA6, NMD3, FBN1, ITGB3, ABCF2, CSTB, SLC39A9, SNTB1, GPX3, ARPC1A, ABI2, EXOC5, KLHL12, PSMA1, BPIFA1, GRP, CALCRL, ARSD, HTATIP2, BEX4, IPO5,
TNIK, PAFAH1B2, TMED10, KPNA4, STRN, SPART, DAZAP2, SCP2, VPS13D, PMS2P5, IDE, POLDIP2, CLIP1, LPXN, CHP1, TPD52L1, SLC9D1, CHM, ITGA6, IARS1, MUC16, SCEL, HIPK3, CAPN7, UBFD1,
BPNT2, SAMHD1, PDCD2, ZNF7, ZNF516, ME2, GALE, PALMD, URI1, DLAT, RPL10A, SIGMAR1, MFNG, CDC50A, SLC6A6, KPNA3, CNIH3, UGGT2, RSU1, DOCK4, MYO10, MAGEC2, PMS2P3, HLCS, ZFYVE21,
RASGRP3, WDR91, MAPKAPK5, LAIR2, TWSG1, TARS1, UTRN, WWTR1, LMAN1, ZNF277, RPL8, BTG3, OSGIN2, RDX, FOLR1, PODXL, RMDN1, HEY2, FAS, DLG1, HKDC1, ATG5, RCN2, NUTF2, UBASH3A,
FNDC3A, EIF2S3, EEA1, LAPTM5, PIGP, AGPS, PRMT2, ID3, ID4, RC3H2, NDC1, OR51E2, FZD6, C11orf58, CNPY2, CLDN3, GSN, MLLT10, RBBP4, PSMC3, SSR3, NCBP1, STK24, RGS17, PDE8A,
MIA, IGFBP3, TRAPPC10, USP34, XPOT, DCLRE1C, RCBTB1, ITPR2, C1orf116, PHF11, AP1S2, TRAK1, GNA13, ZNF106, GDE1, CCNO, NRAS, CANX, REV3L, CHST2, SMAD4, NUDT21, CBL, NR6A1, DDR1,
RPE, TRAM1, LOX, POM121, SUMO3, PARVA, DSTN, SLC41A3, ARPC5, TBC1D2, PAICS, NFYA, RIPK2, KIF2A, SSBP1, ZNF117, EIF2S2, CYBA, SLC25A40, RAB3GAP2, HLA-DRA, SUPT20H, FYN, FKBP5, ST8SIA4,
HDDC2, ADPRH, GLRX3, GABPB1, PLAU, SLC7A1, MCM3AP-AS1, BCL7B, GSR, DOCK2, FLI1, ANAPC1, ERO1A, HEY1, UBE2G2, COX5A, SMARCA4, ASAP1, PALS1, MRAS, RFXAP, SRSF10, TCP1, PRCP, ATP6V0A2,
PPP2R3A, DCPH1, LRRC1, CCL14, S1PR1, RAB4A, GART, IPO7, RIDA, AP2B1, PRKCH, TJP2, PPA1, SIRAL2, NDUFA7, ZNF43

Set: BRD-K47510632
